# Emx2 Deficiency mouse GSE10216 sample 634

Organism: Mus musculus
Source: Enrichr library Gene Perturbations from GEO
Set type: genes differentially expressed after knockdown, knockout, mutation or overexpression of the named gene
Resource: http://www.ncbi.nlm.nih.gov/geo/

Up-regulated or higher (344):
2210016H18Rik, 2210419D22Rik, 2310022B05Rik, 2310067E19Rik, 2610028L16Rik, 2610319H10Rik, 3110053B16Rik, 5330431K02Rik, 5430421B17, 5830474E16Rik, 5930436O19Rik, 8030497I03Rik, 9430027B09Rik, 9630010G10Rik, 9930031P18Rik, Loricrin, Abcg2, Ackr3, Adamts20, Adgrl2, Agpat4, AI314760, Aldh1a2, Amph, Ankrd13a,
Ankrd50, Aplnr, Aplp1, Arg1, Arln, Arpc2, Arpc5, Asb4, Bnc1, Atf1, Atp6ap1, Atp6v0c, Atp6v1f, Atp7a, B230214O09Rik, B3glct, B4galt6, B930025B16Rik, Bach1, Bambi, Bcap31, Bend3, Bend4, Bex3, Bex4,
Bmp4, Bmper, Bnip3, Bpnt2, C230037E05RIK, Cachd1, Cald1, Calr, Capza1, Cav1, Cblb, Cd81, Cdh11, Cdk2ap1, Cdkn1c, Chsy1, Ckap4, Clic1, Clptm1l, Cnep1r1, Cnn2, Cnpy4, Col1a2, Col3a1, Cox19,
Creb5, Csnk1a1, Cstf2t, Cttnbp2nl, Cul4b, Cyp26b1, Dact1, Dad1, Dcp2, Ddx3x, Degs1, Dmac1, Dnajc7, Dnajc9, Dusp6, Dynll1, Eef1g, Eef2, Efemp1, Efhd2, Eif2s3x, Elob, Elovl5, Epha7, Erdr1x,
Ezr, F2r, Fam111a, Fam168b, Farp1, Fat1, Fbn2, Fen1, Fhip2b, Fhl1, Fn1, Foxc1, Foxp1, Foxp2, Frmd4a, Fstl1, Fus, Fzd2, Gabarap, Gas1, Gata6, Gclc, Gja1, Gjc1, Gli3,
Gltp, Gm10709, Gm11847, Gm12508, Gm14226, Gm16374, GM19558, Gm2710, Gm4076, Gm8225, Gpx8, Gsta4, Gxylt1, H1f0, H2ac18, H2bc13, H3c2, Hba-a2, Hba-x, Hbb-b1, Hbb-bh1, Hexa, Hmga1b, Hmgb1, Hmgb3,
Hmgn3, Hnrnph2, Hoxa5, Hoxa9, Hoxd3os1, Hoxd8, Hoxd9, Hspa5, Hspd1, Hycc1, Dap, Id2, Ifitm1, Ifitm2, Igf2bp2, Igfbp4, Igfbp5, Ints6, Irs1, Isoc1, Itm2a, Jarid2, Kbtbd2, Krtcap2, Lamp1,
Lamp2, Laptm4b, Larp4b, Lgals1, Limd2, LOC100503721, Loxl2, Lratd2, Lrrn4, Lrrc1, Lxn, Man1a, Manea, Manf, Map3k4, Marcks, Mc2r, Meis2, Mest, Mid1, Mki67, Mmp2, Mt2, Myadm, Myl7,
Myrf, Natd1, Ndufb3, Ndufv3, Nisch, Nme2, Nr2f1, Nr2f2, Nrep, Nrip1, Nrk, Nrp1, Nt5c, Nucleolin, Id3, P3h4, P4hb, Pank3, Pbdc1, Pcbp1, Pcsk5, Pde3b, Pdgfrb, Pdia6, Pdzrn3,
Pfdn6, Phf5a, Phldb2, Picalm, Pkdcc, Plod2, Plp2, Plpp3, Poglut1, Polr2m, Postn, Ppic, Ppm1g, Ppp2ca, Prickle2, Pkd2, Prom1, Prxl2a, Ptgr3, Ptn, Ptprd, Pmp22, Rab14, Rab9, Rap2c,
Rasl11b, Rbms3, Rdx, Rhou, Rnf145, Robo2, Rpl10, Rpl14-ps1, Rpl18a, Rpl19, Rpl23a, Rpl28, Rpl39, Rpl8, Rplp1, Rps11, Rps14, Rps26, Rrs1, Scarb2, Septin7, Serping1, Serpinh1, Shisa3, Slc38a4,
Slc4a7, Smad1, Smad6, Smdt1, Smim15, Snai2, Snx3, Sox11, Spcs3, Sqle, Srsf5, St8sia2, Stk26, Stox2, Swi5, Tab2, Taf13, Tax1bp3, Tbx18, Tceal8, Tcf21, Tcf7l1, Tcim, Tcp1, Tdg,
Tead1, Tecr, Tenm3, Tes, Tjp1, Tle3, Tm4sf5, Tmed9, Tmem126a, Tmem128, Tmem165, Tmem18, Tmem230, Tmem255a, Tmem50a, Tmem88, Tmem98, Tmsb4x, Tmtc2, Tmx1, Tnni1, Trim28, Trp53inp1, Tsc22d1, Tuba1a,
Twist1, Ube2l3, Ubp1, Ugdh, Unc5c, Upf3b, Upk3b, Vcp, Vim, Wdr11, Xbp1, Xist, Yaf2, Zcchc3, Zdhhc2, Zfp422, Zfp871, Zmiz1, Zswim6

Down-regulated or lower (256):
2410006H16Rik, A330001L22Rik, A430005L14Rik, Acat1, Actr6, Adh1, Adh5, Aimp1, Akr1a1, Aldh1a1, Aldh1a7, Amhr2, Ampd2, Atp5f1a, Atp5f1b, Atp5f1c, Atp5f1d, Atp5f1e, Atp5if1, Atp5mk, Atp5pb, Bag1, Bex1, Birc2, Bloc1s5,
Btg1, C1qtnf12, Cacybp, Casp6, Casp8ap2, Cat, Cbln1, Ccdc90b, Ccne1, Cct4, Cct5, Cct6a, Cdc20, Cdc42ep3, Cep43, Cetn2, Chchd10, Chchd4, Chmp4b, Chrac1, Chtf8, Col4a1, Cox5a, Cox6c, Cox7a2,
Cox7a2l, Coxfa4, Cpe, Cry1, Cse1l, Ctsh, Cxxc5, Cyc1, Ddx39a, Ddx3y, Dek, Dhx15, Dnaja1, Dock11, Dppa5a, Dpy30, Dstn, Ect2, Eef1b2, Eif2s3y, Eif3i, Eno1b, Fdx1, Fh1, Fkbp3,
Fkbp9, G3bp2, Galk1, Gcsh, Gkap1, Glrx5, Cycs, Gm12191, GM3601, Gm5805, Gm8203, Gm9790, Gpx4, Grhpr, Grpel1, H2az1, Hadh, Hey1, Hint1, Hirip3, Hnrnpa3, Hoxb5os, Hpf1, Hsd17b10, Idh1,
Igf1, Igfbp3, Itga8, Jund, Kctd14, Kdm3a, Kif22, Kif26a, Klhl13, Krt18, Krt8, Lamtor1, Ldhb, Lgr4, LOC100503611, LOC100504949, LOC100505088, Lpl, Lsm3, Lsp1, Luc7l3, Macroh2a1, Mad2l1, Map1lc3a, Mdh1,
Mdh2, Mdk, Mettl9, Mex3c, Mff, Micos10, Morf4l1-ps1, Morf4l2, Mrpl12, Mrpl22, Mtres1, Naca, Nae1, Ncapg, Ndufa5, Ndufb4, Ndufb9, Ndufc1, Ndufc2, Ndufs6, Ndufv1, Ndufv2, Nedd4, Nr5a1, Nsmce1,
Nudcd2, Nuf2, Pbk, Pbx3, Pcolce, Pebp1, Pgam1, Phb1, Phlda1, Pkig, Pla2g4a, Plagl1, Pls3, Polr1c, Polr2g, Polr2l, Ppp1ca, Prkd1, Psenen, Psma2, Psma7, Psmb3, Psmb4, Psmc3, Psmd6,
Ptges3, Ptgr1, Rbp1, Reno1, Rhox5, Rnaset2a, Rnf128, Rnh1, Romo1, Rpl11, Rpl13a, Rpl17, Rpl22, Rpl37rt, Rpl38, Rpl4, Rpl7, Rplp2, Rps21, Rps24, Rps25, Rps27a, Rps27l, Rps27rt, Rtraf,
Rxrb, Saraf, Sarnp, Sbk1, Sdhb, Sec61g, Selenbp1, Sema3c, Shroom3, Sirt3, Siva1, Slc12a2, Slc25a39, Slirp, Smarca1, Smc1a, Smim13, Snord104, Snrnp25, Snrnp27, Snrpd2, Snrpe, Sod1, Spsb4, Srp14,
Srp19, St6gal1, Stmn1, Stt3b, Suclg1, Sulf1, Tbca, Tle1, Tmem178, Tmem263, Tmtc4, Tns3, Tomm20, Tpi1, Tsc22d1, Tshz1, Tubb2b, Ube2e1, Ubl3, Ubqln2, Ubxn1, Uqcc5, Uqcr11, Uqcrc1, Uqcrc2,
Uqcrh, Vdac3, Wdr3, Wnt4, Wt1, Zfp503

Study: GSE10216
